# PTGFR knockdown 96h HEPG2

Organism: Homo sapiens
Source: Enrichr library L1000 Kinase and GPCR Perturbations
Set type: genes differentially expressed after knockdown, knockout, mutation or overexpression of the named gene
Resource: https://clue.io/

Up-regulated or higher (300):
ITPK1, AMOT, TESPA1, DLGAP1, MIR9-1HG, B4GALNT1, MAU2, ZNF446, SYCE1L, BBS10, EEF1G, SMARCC1, SHANK2, MLLT10, NR4A1, ARHGAP26, SYT12, H4C7, NAT8B, KRTAP5-8, MCAT, DGLUCY, POM121L9P, RRH, NME3,
SLC6A2, KSR1, EPB41L4A-DT, TNNI3K, CTIF, HSPA9, C1orf115, ACTL7B, VENTXP1, REEP2, GOT1, ZBTB33, ACRV1, CYP2D6, TLE2, LOC389906, PKD1L1-AS1, TMC5, KRT85, NCAPH2, ZFP64, FDXR, ZNF571, PRIM2, NOL10,
CPN2, ZNF606, UBE3B, ZNF324, HIGD2A, KIF17, FAM53C, CDH9, LOC441204, KCNA4, STK11, SLC4A5, ZFTRAF1, CYC1, FYN, GLT8D2, OR1E1, SIX2, NUP214, NCR2, OSBP, RPL30, UBL3, PCBP3, HECTD4,
SLC1A3, RHBDL1, KCNQ4, PRDM16, ASAP3, ADCYAP1R1, NRDC, CCNL1, IRF5, RALGDS, PCDHGB5, NPIPA1, GUCY2D, OCLM, HOXD9, ALX3, SLC6A5, BECN1, TIAM2, STXBP1, LRP2BP, GPR37L1, RPL32, APPL2, GFOD2,
WRNIP1, PREP, PRKCE, RPL38, TIMM8A, RREB1, HEXIM1, FZR1, ATP2B3, SUV39H2, TUBA1A, KCNK15, LOC647070, BTF3, P4HTM, MFAP2, ERICH1, TAF7L, DNAJB14, ACSL4, INTS7, MMP15, ALDH7A1, DZANK1, LOC284244,
DDB1, PCDHB17P, PYGO1, RPS10, FN3K, HYOU1, ZNF493, RPS2P45, CCDC30, SARDH, RPS4X, TLE1, ARHGEF15, MAGEB3, LMTK2, CYP7A1, IMMT, LINC00588, RPL18, EHMT2, INHA, ST8SIA5, ZNF460, TNFSF9, BAZ1B,
PCGF2, ZNF695, CNGB1, ACBD4, ZNF770, MCF2, KIAA0509, TASL, H4C1, A4GNT, AAK1, SOX12, RPL27A, DRICH1, BCL3, CMKLR2, CYP11B2, CYP2A7P1, MATK, OTUD7B, CCNL2, TBC1D30, DLK2, PREX2, EDA,
CIB2, GAL3ST4, SCYL2, CNOT4, ULBP1, RPL37, ZCCHC14, DNAJC28, URB1, SEMA7A, CA5B, FBXW4P1, CPEB1, RPS6, DLGAP2, IFNA6, SNRNP70, SIGLEC6, LOC100507164, PKN1, CRHR1, NISCH, STXBP2, NUMA1, EVI5,
MRPS18C, WDR6, MAPK8, ACSM1, ZSCAN5A, SH2B1, CCNK, ADAMTS8, RPS24, GRM5, IL3, IQSEC2, MED16, UBOX5, RFPL1S, CHGB, FABP2, RNF122, SNTG2, SERPINA10, RGS7, SERPINB4, MST1L, IZUMO4, TUB,
DISC1, CFAP410, CRAT, UCP3, TTC38, RPL19, SLC49A3, RIMS2, CPLANE2, BBS9, TREH, NPEPPS, RPL23AP53, SNAPC4, HUWE1, DFFB, MAGEB4, DCAKD, DNM1, FUT7, RBM26, DLG4, GCNT4, CHD2, CEACAM4,
TSPOAP1, UBXN1, GNB1L, NPY2R, LOC441601, TEX41, ADAMTS6, RECK, CIITA, LOC646934, YTHDC2, CXCL2, VPS39, BTN2A3P, GALR3, LOC57399, TRMT61A, RPL35A, TXNRD2, PPP4R2, RTF1, MYCNOS, SPIN2A, TUSC2, RAB6B,
KNL1, TRIP11, OVOL2, BAZ2B, SEZ6L, NARF, DMD, GRIN1, TP53I11, LYPLA2, OR6A2, FBXW11, CRYGD, MSH6, OXCT2, GNA11, HRH2, SCARB1, CST8, RAD52, GALR2, TUBA8, BRS3, DNAH7, PRM1

Down-regulated or lower (300):
PSMB2, NOCT, HSP90AB1, KLK5, PPCDC, FRMD4B, AIRE, SMPD3, CREB3, BHLHE41, GDF15, MORC1, RSL1D1, TPRA1, MERTK, DNAJB12, SLC8B1, SGMS1, RPLP0, TMEM50A, PVRIG, HTR6, LSAMP, PRG2, CCDC51,
EED, PDIA4, PLIN2, RUBCNL, GDE1, KAT6A, CHRNE, KIR2DS5, SPTA1, MCM6, CD5L, DGKA, KIF14, ANXA13, ANKRD40CL, FH, LGALS3BP, CTSG, SPOCK2, EEF1AKMT2, PIGC, PBRM1, ST20, ZNF562, CDC25A,
CENPS, DDR1, CCRL2, DDX19A, METTL13, NEB, GRIK5, FAM182B, SDHB, GLS2, SOX3, PLSCR1, MYO1E, CLTC, SVIL, KEL, ARHGAP11A, MAP6D1, MSRB1, PKP2, GRN, GMEB1, XYLB, MEAK7, LOC100129648,
ABHD6, RHCE, LRCH3, RSU1, TUBD1, BORCS8, CALM1, DHODH, ELP4, RBFA, SATB2, TNNI1, OMD, ERP44, MTM1, SLC37A4, GABRA6, APOL6, RRM1, PAX5, LDAH, PLCE1, MRPS14, KCTD20, IKBKB,
AP1M2, PRDM14, SBSPON, POFUT2, ZNF276, TM7SF3, MRPL18, ANXA2P3, FOCAD, LARP4B, DNAJC8, TP53AIP1, GLRA1, EDEM1, ALOXE3, SSH1, OAS1, CEBPG, CEMIP2, SDC1, KRT23, SOCS3, AHSP, ACADL, FASLG,
STRADA, METAP2, SQSTM1, PLD1, COG2, PTRH2, ARNT2, MAGEA8, IVL, SLC18A1, ADARB2, SH3TC2, CYCS, TFAP2A, MMP20, IFNB1, NAA50, COIL, SUPT4H1, LINC00312, PSMD1, IL4, DDB2, TMEM39A, SHH,
IGHV5-78, CTC1, FASTKD2, PTPN1, P4HA1, ALLC, RECQL5, MON1B, GCFC2, RAB30, RGS20, CDK4, SLC12A4, MMP11, COLEC10, FHL5, HDLBP, DUS2, IL1RAPL2, NRF1, CEACAM3, DAP, ZHX3, SLC22A2, ENOSF1,
ESF1, APIP, ST3GAL2, FGF3, POU3F2, TMSB10, TTF1, EIF2AK1, CDK5, RLF, IQCB1, NAT10, POLR2D, TM9SF4, TRIM58, TRAK2, ARR3, KIAA1549L, UBAP2, VCP, EOLA2, CAAP1, NFX1, GTF2H1, INO80B,
HRH1, SYT13, SYDE1, NPY5R, SLC48A1, LOC730101, JADE2, PSD4, SPDL1, HYAL4, SLC22A11, LILRA5, RAD54B, BFAR, NLGN1, CXCR6, NOL8, IGLL1, NPC1, GJA9, SENP2, TRAF3, SNRPA1, GRIN2A, AP4S1,
TAF12, TCL1B, TBL2, RPN1, TRIM25, DDX4, SNX16, AEN, ABCA3, TRMO, IL1RAP, GRIK3, IGF1R, KBTBD4, HROB, MBL1P, OSTM1, EGFR, HELZ, EMILIN2, OGFOD2, USP9Y, GYPA, ISG20L2, COLGALT1,
ADCY3, TRIM48, LRRC19, LAMP2, ZNF235, CASP4, CHRNA1, TNFSF8, FKBP9, TMPO, PLSCR2, SLC22A1, TAPBP, MPZL1, WNT1, NADSYN1, POLG, IL2, CNGB3, INSRR, EBAG9, TBCC, SLC9A3, STARD7, KDM4D,
FTO, VSX1, PRKX, TRMT2B, AKR1C2, GPATCH2L, CCDC40, FBXO9, ITGAE, UXS1, NUCLEOLIN, CAT, CCDC134, CASP7, JAG1, ENTPD2, BUB1, C5orf22, ADAM19, SNTB2, NUP107, FAF1, BCAP29, ZBTB11, MUTYH
